Organism: Homo sapiens
Source: Harmonizome dataset LINCS L1000 CMAP Signatures of Differentially Expressed Genes for Small Molecules
Set type: small molecule perturbation
Association: gene-small molecule associations by differential expression of gene following small molecule perturbation
Measurement: gene expression by L1000 assay

Increased expression (104):
VPS13B, PRSS21, PSAP, LAMA3, LGALS3, SERPINE1, TGFBR2, PAN2, DKK3, CSTA, OPTN, CFD, MET, ABCC3, OSMR, TNFSF10, AHNAK2, MYL9, ADIRF, MAFF, LAMC2, IGFBP3, TM4SF1, EGR1, CCNG2,
EGFR, DUSP6, AMIGO2, LOXL2, FAXDC2, FADS3, KDM5B, KYNU, FN1, RBP4, DUSP1, PTK2B, GRN, APOD, DEPP1, NT5E, FOLR1, OPN3, LDOC1, EPAS1, LTBP1, YPEL5, CFB, TSPAN31, PTGES,
PLAAT3, TFPI2, GSN, VAT1, TFPI, FEZ1, L1CAM, DUSP4, SOX4, TGM2, TPM2, SPINK2, CP, ITGB4, IFI6, ITGAV, POLD4, PLXNB2, TGFBI, IKZF1, TIMP2, WDR45, EFNA1, SEMA3C, IRS1,
TSC22D3, ATP9A, BCAS3, MUC1, PPL, MTMR11, LEPROT, NRIP1, GPC4, BTG1, IGFBP7, DKK1, LXN, SPOCK1, TNIP1, CAPN1, PDGFD, MTSS1, RRAS, MMD, ANXA4, DSP, TNFAIP2, IFITM1, MGLL,
ALDH5A1, GPATCH8, ACKR3, BASP1

Decreased expression (118):
- CDC6 (cell division cycle 6)
- FRZB (frizzled related protein)
- LTF (lactotransferrin)
- SUB1 (SUB1 regulator of transcription)
- FOXM1 (forkhead box M1)
- MAGEA6 (MAGE family member A6)
- DDIT4 (DNA damage inducible transcript 4)
- ASF1A (anti-silencing function 1A histone chaperone)
- POLE2 (DNA polymerase epsilon 2, accessory subunit)
- RGS2 (regulator of G protein signaling 2)
- GTSE1 (G2 and S-phase expressed 1)
- HMGB2 (high mobility group box 2)
- AURKA (aurora kinase A)
- NCAPG (non-SMC condensin I complex subunit G)
- CCND2 (cyclin D2)
- NIBAN1 (niban apoptosis regulator 1)
- IL13RA2 (interleukin 13 receptor subunit alpha 2)
- TIPIN (TIMELESS interacting protein)
- SKP2 (S-phase kinase associated protein 2)
- TWF1 (twinfilin actin binding protein 1)
- NEK2 (NIMA related kinase 2)
- CDC20 (cell division cycle 20)
- BUB1 (BUB1 mitotic checkpoint serine/threonine kinase)
- POLR3K (RNA polymerase III subunit K)
- VDAC3 (voltage dependent anion channel 3)
- VRK1 (VRK serine/threonine kinase 1)
- BDH1 (3-hydroxybutyrate dehydrogenase 1)
- PSAT1 (phosphoserine aminotransferase 1)
- MLEC (malectin)
- NUSAP1 (nucleolar and spindle associated protein 1)
- SRSF3 (serine and arginine rich splicing factor 3)
- ITGAE (integrin subunit alpha E)
- RFC3 (replication factor C subunit 3)
- PLK1 (polo like kinase 1)
- MCM10 (minichromosome maintenance 10 replication initiation factor)
- TPD52 (tumor protein D52)
- CDC25A (cell division cycle 25A)
- 1060P11.3
- TACC3 (transforming acidic coiled-coil containing protein 3)
- BUD23 (BUD23 rRNA methyltransferase and ribosome maturation factor)
- ARPC5L (actin related protein 2/3 complex subunit 5 like)
- CDK1 (cyclin dependent kinase 1)
- MAGEA3 (MAGE family member A3)
- IMPA2 (inositol monophosphatase 2)
- GYG1 (glycogenin 1)
- CENPA (centromere protein A)
- GINS1 (GINS complex subunit 1)
- CXCL14 (C-X-C motif chemokine ligand 14)
- HSD17B6 (hydroxysteroid 17-beta dehydrogenase 6)
- NOP56 (NOP56 ribonucleoprotein)
- FKBP11 (FKBP prolyl isomerase 11)
- RRM2 (ribonucleotide reductase regulatory subunit M2)
- SORD (sorbitol dehydrogenase)
- CCNA2 (cyclin A2)
- TDO2 (tryptophan 2,3-dioxygenase)
- GGCT (gamma-glutamylcyclotransferase)
- TOP2A (DNA topoisomerase II alpha)
- HAT1 (histone acetyltransferase 1)
- MALL (mal, T cell differentiation protein like)
- MCAM (melanoma cell adhesion molecule)
- DLGAP5 (DLG associated protein 5)
- DBF4 (DBF4-CDC7 kinase regulatory subunit)
- RFC2 (replication factor C subunit 2)
- UBE2S (ubiquitin conjugating enzyme E2 S)
- PARP2 (poly(ADP-ribose) polymerase 2)
- ECI2 (enoyl-CoA delta isomerase 2)
- DEPDC1 (DEP domain containing 1)
- AQP3 (aquaporin 3 (Gill blood group))
- AMD1 (adenosylmethionine decarboxylase 1)
- TMEM70 (transmembrane protein 70)
- AURKB (aurora kinase B)
- POLR3G (RNA polymerase III subunit G)
- LEF1 (lymphoid enhancer binding factor 1)
- KPNA2 (karyopherin subunit alpha 2)
- FGFR3 (fibroblast growth factor receptor 3)
- SNRPG (small nuclear ribonucleoprotein polypeptide G)
- CDKN3 (cyclin dependent kinase inhibitor 3)
- ANP32E (acidic nuclear phosphoprotein 32 family member E)
- PBK (PDZ binding kinase)
- HMGCS1 (3-hydroxy-3-methylglutaryl-CoA synthase 1)
- BIRC5 (baculoviral IAP repeat containing 5)
- RPA2 (replication protein A2)
- SERP1 (stress associated endoplasmic reticulum protein 1)
- ADI1 (acireductone dioxygenase 1)
- KIF20A (kinesin family member 20A)
- BCHE (butyrylcholinesterase)
- CEP55 (centrosomal protein 55)
- RRM1 (ribonucleotide reductase catalytic subunit M1)
- TRIP13 (thyroid hormone receptor interactor 13)
- MAD2L1 (mitotic arrest deficient 2 like 1)
- TPX2 (TPX2 microtubule nucleation factor)
- JMJD6 (jumonji domain containing 6, arginine demethylase and lysine hydroxylase)
- LBR (lamin B receptor)
- KIF14 (kinesin family member 14)
- PSPH (phosphoserine phosphatase)
- HSPA4L (heat shock protein family A (Hsp70) member 4 like)
- MYBL2 (MYB proto-oncogene like 2)
- CENPN (centromere protein N)
- PSRC1 (proline and serine rich coiled-coil 1)
- PRC1 (protein regulator of cytokinesis 1)
- H4C3 (H4 clustered histone 3)
- ZWILCH (zwilch kinetochore protein)
- CKS2 (CDC28 protein kinase regulatory subunit 2)
- TMPO (thymopoietin)
- CD320 (CD320 molecule)
- HACD3 (3-hydroxyacyl-CoA dehydratase 3)
- SPP1 (secreted phosphoprotein 1)
- CSE1L (chromosome segregation 1 like)
- HSPB8 (heat shock protein family B (small) member 8)
- PPIF (peptidylprolyl isomerase F)
- FEN1 (flap structure-specific endonuclease 1)
- TFF3 (trefoil factor 3)
- GINS2 (GINS complex subunit 2)
- PHGDH (phosphoglycerate dehydrogenase)
- DTL (denticleless E3 ubiquitin protein ligase adapter)
- CCNC (cyclin C)
- SLC39A8 (solute carrier family 39 member 8)
- ZWINT (ZW10 interacting kinetochore protein)

Gene set: BRD-K69932463_AZD-8055_MCF10A_24_h_0.04_um
